Organism: Homo sapiens
Source: Enrichr library LINCS L1000 Chem Pert
Set type: genes differentially expressed after treatment with a drug or compound
Resource: https://clue.io/

Up-regulated or higher (29):
TRAPPC6A CEBPD MTCL1 EDEM3 ME2 LSM14A PDE4DIP GNG5 CFH PROS1 ADH5 ADCYAP1 BRAP ARHGAP25 CD84 ALDH6A1 CENPS ARHGAP35 EHD2 ADO FOXG1 CLCNKB APBA1 AMDHD2 IFNA2
HNRNPDL IDUA EPS15 ATP2B1

Down-regulated or lower (19):
- AKT1 (AKT serine/threonine kinase 1)
- ARL1 (ARF like GTPase 1)
- CABIN1 (calcineurin binding protein 1)
- CCNH (cyclin H)
- CDC16 (cell division cycle 16)
- CDKN2D (cyclin dependent kinase inhibitor 2D)
- CIAO3 (cytosolic iron-sulfur assembly component 3)
- CNOT4 (CCR4-NOT transcription complex subunit 4)
- DUSP3 (dual specificity phosphatase 3)
- FOLH1 (folate hydrolase 1)
- HGF (hepatocyte growth factor)
- HNRNPL (heterogeneous nuclear ribonucleoprotein L)
- IKBKE (inhibitor of nuclear factor kappa B kinase subunit epsilon)
- MAPRE3 (microtubule associated protein RP/EB family member 3)
- PSMG1 (proteasome assembly chaperone 1)
- PTPRK (protein tyrosine phosphatase receptor type K)
- SHB (SH2 domain containing adaptor protein B)
- TGFBR2 (transforming growth factor beta receptor 2)
- TRAPPC13 (trafficking protein particle complex subunit 13)

Gene set: CPC010 VCAP 24H-corticosterone-10.0
